Gene list: CPC006 THP1 6H-BRD-K68548958-20.0
Species: Homo sapiens
Database: Enrichr library LINCS L1000 Chem Pert
Set type: genes differentially expressed after treatment with a drug or compound
Resource: https://clue.io/

Up-regulated or higher (65):
- AASS (aminoadipate-semialdehyde synthase)
- ABI2 (abl interactor 2)
- ABI3BP (ABI family member 3 binding protein)
- ADCYAP1 (adenylate cyclase activating polypeptide 1)
- AKAP9 (A-kinase anchoring protein 9)
- ATN1 (atrophin 1)
- BAP1 (BRCA1 associated deubiquitinase 1)
- C2orf72 (chromosome 2 open reading frame 72)
- CACTIN (cactin, spliceosome C complex subunit)
- CAPRIN1 (cell cycle associated protein 1)
- CCDC144A (coiled-coil domain containing 144A)
- CCKAR (cholecystokinin A receptor)
- CCNA2 (cyclin A2)
- CCNB1 (cyclin B1)
- CCND2 (cyclin D2)
- CDHR1 (cadherin related family member 1)
- CEP97 (centrosomal protein 97)
- CFH (complement factor H)
- CGREF1 (cell growth regulator with EF-hand domain 1)
- CHM (CHM Rab escort protein)
- CHRD (chordin)
- CLEC16A (C-type lectin domain containing 16A)
- CNTN1 (contactin 1)
- CRBN (cereblon)
- CT62 (cancer/testis associated 62)
- CTSB (cathepsin B)
- CYP2E1 (cytochrome P450 family 2 subfamily E member 1)
- DBI (diazepam binding inhibitor, acyl-CoA binding protein)
- DENR (density regulated re-initiation and release factor)
- DNMT1 (DNA methyltransferase 1)
- DTL (denticleless E3 ubiquitin protein ligase adapter)
- DYRK2 (dual specificity tyrosine phosphorylation regulated kinase 2)
- ERLIN1 (ER lipid raft associated 1)
- ESR1 (estrogen receptor 1)
- EXOSC4 (exosome component 4)
- GNG5 (G protein subunit gamma 5)
- GPER1 (G protein-coupled estrogen receptor 1)
- GRIN1 (glutamate ionotropic receptor NMDA type subunit 1)
- GRK6 (G protein-coupled receptor kinase 6)
- GYS1 (glycogen synthase 1)
- HHLA1 (HHLA1 neighbor of OC90)
- HNRNPH2 (heterogeneous nuclear ribonucleoprotein H2)
- HUS1 (HUS1 checkpoint clamp component)
- HYAL4 (hyaluronidase 4)
- IL16 (interleukin 16)
- IRS4 (insulin receptor substrate 4)
- KAT8 (lysine acetyltransferase 8)
- MPZL1 (myelin protein zero like 1)
- PHKA1 (phosphorylase kinase regulatory subunit alpha 1)
- PKP3 (plakophilin 3)
- PLEKHH3 (pleckstrin homology, MyTH4 and FERM domain containing H3)
- PLS1 (plastin 1)
- PTK2B (protein tyrosine kinase 2 beta)
- RECK (reversion inducing cysteine rich protein with kazal motifs)
- SFRP1 (secreted frizzled related protein 1)
- SLC25A13 (solute carrier family 25 member 13)
- SMC1A (structural maintenance of chromosomes 1A)
- TANK (TRAF family member associated NFKB activator)
- TCF3 (transcription factor 3)
- TCP11L1 (t-complex 11 like 1)
- TJAP1 (tight junction associated protein 1)
- TP53 (tumor protein p53)
- TXNRD1 (thioredoxin reductase 1)
- USP15 (ubiquitin specific peptidase 15)
- YME1L1 (YME1 like 1 ATPase)

Down-regulated or lower (48):
- ABCC8 (ATP binding cassette subfamily C member 8)
- ABHD5 (abhydrolase domain containing 5, lysophosphatidic acid acyltransferase)
- ADRB3 (adrenoceptor beta 3)
- ARF1 (ARF GTPase 1)
- ARFIP1 (ARF interacting protein 1)
- ASAP3 (ArfGAP with SH3 domain, ankyrin repeat and PH domain 3)
- BMP1 (bone morphogenetic protein 1)
- CAMK2A (calcium/calmodulin dependent protein kinase II alpha)
- CAPNS1 (calpain small subunit 1)
- CD24 (CD24 molecule)
- CEP85 (centrosomal protein 85)
- CLPTM1 (CLPTM1 regulator of GABA type A receptor forward trafficking)
- CMAS (cytidine monophosphate N-acetylneuraminic acid synthetase)
- COBLL1 (cordon-bleu WH2 repeat protein like 1)
- COCH (cochlin)
- CPNE6 (copine 6)
- CSRNP2 (cysteine and serine rich nuclear protein 2)
- CSRP2 (cysteine and glycine rich protein 2)
- CYP3A43 (cytochrome P450 family 3 subfamily A member 43)
- DEPDC5 (DEP domain containing 5, GATOR1 subcomplex subunit)
- DPP6 (dipeptidyl peptidase like 6)
- EYA2 (EYA transcriptional coactivator and phosphatase 2)
- FDFT1 (farnesyl-diphosphate farnesyltransferase 1)
- FOXO1 (forkhead box O1)
- GAPDH (glyceraldehyde-3-phosphate dehydrogenase)
- GAPVD1 (GTPase activating protein and VPS9 domains 1)
- GATA3 (GATA binding protein 3)
- GRAMD4 (GRAM domain containing 4)
- GRM2 (glutamate metabotropic receptor 2)
- IDH2 (isocitrate dehydrogenase (NADP(+)) 2)
- IFT81 (intraflagellar transport 81)
- IKBKE (inhibitor of nuclear factor kappa B kinase subunit epsilon)
- IL1R1 (interleukin 1 receptor type 1)
- LMF2 (lipase maturation factor 2)
- LPGAT1 (lysophosphatidylglycerol acyltransferase 1)
- NOLC1 (nucleolar and coiled-body phosphoprotein 1)
- NPM1 (nucleophosmin 1)
- NRAS (NRAS proto-oncogene, GTPase)
- PAICS (phosphoribosylaminoimidazole carboxylase and phosphoribosylaminoimidazolesuccinocarboxamide synthase)
- PAIP1 (poly(A) binding protein interacting protein 1)
- PREPL (prolyl endopeptidase like)
- PRKAR1A (protein kinase cAMP-dependent type I regulatory subunit alpha)
- RBCK1 (RANBP2-type and C3HC4-type zinc finger containing 1)
- SMARCC1 (SWI/SNF related BAF chromatin remodeling complex subunit C1)
- SMNDC1 (survival motor neuron domain containing 1)
- SPEN (spen family transcriptional repressor)
- TIMM9 (translocase of inner mitochondrial membrane 9)
- TNIP1 (TNFAIP3 interacting protein 1)
